Organism: Homo sapiens
Source: Enrichr library RNAseq Automatic GEO Signatures Human
Set type: genes differentially expressed between conditions of a GEO RNA-seq study

Up-regulated or higher (249):
ABHD14B AC090283.3 AC145212.1 ACAT1 ADGRE5 ADRB1 AGFG2 AL589743.1 ANGPT1 ANKRD20A9P ARHGEF28 ATE1 B2M BCDIN3D BCL3 BCO2 BHLHE40 BMERB1 BP-21264C1.1 C19orf44 C1D C1DP1 CABYR CAMK1D CASP7
CBX6 CCDC8 CCND3 CDIN1 CEMIP CLIP1 CMTR2 COL3A1 COL5A2 COMT CREM CRTAC1 CSNK1A1 CTC-575D19.1 CTSL CYP4F2 CYTH3 DBP DCAF6 DCLK1 DCN DDX39AP1 DENND4A DIRAS2 DUXAP8
DUXAP9 EEF1AKMT3 EIF3D ELL EMILIN1 EMP1 FBXO45 FOXC1 FOXJ2 FPGT GBP2 GFY GMDS GSG1 GUCA1B GUCY2F GYPE H2AJ HIC1 HLA-DRB1 HOPX HOXA13 HOXA4 HOXA7 HOXB13
HOXB4 HOXC10 HOXC12 HOXC4 HOXC5 HOXC6 HOXC8 HOXC9 HOXD9 HPS1 HRCT1 HSD11B1 HSD17B1 HSD17B11 HSPA4L IFI35 IGFL3 IL26 INTS14 ITGA4 ITIH5 ITPRID2 KCTD18 KLF9 KLHDC10
KRT10 KRT12 KRT20 KRT222 KRT223P KRT23 KRT24 KRT25 KRT27 KRT28 KRTAP4-11 KRTAP4-2 KRTAP4-4 KRTAP4-9 KRTAP9-1 LETMD1 LGALS3 LIF LLNLR-285B5.1 LRP10 LUM MBNL1 MCTP2 MDM2 MEGF11
MPV17L MR1 MRPS10 MTMR11 MTPAP MTUS1 MYH13 MYL12B MYNN NBEAP3 NCR3LG1 NDFIP1 NEK9 NFAT5 NFATC2 NFIC NFIX NFKB1 NPRL3 NR1D1 NR4A2 NSMCE1 NUDT19 NUPR1 NXT2
OR2S1P OR7E116P OSMR OXSM PARP4 PDCD7 PDE12 PDE8A PDX1 PEG3 PHLDB3 PLD6 PLP2 PLPP3 PMFBP1 POGLUT3 PPFIBP1 PPWD1 PRAME PTHLH PTRH2 RAB32 RAB3IL1 RAC1P1 RAD51C
RASL11A RASSF1 RDH10 RELA RERG RIN1 RNH1 RORA RP11-241F15.1 RP11-241F15.7 RP11-329A14.1 RP5-1028K7.3 RPS4X RTL9 RUNX3 RWDD2B RXRB SEPTIN7P3 SFMBT2 SH2D1A SH3RF2 SHOX SLC51B SLFN11 SMG9
SMIM15 SMIM3 SMOC2 SMOX SNX18P12 SNX18P13 SNX18P26 SOCS5 SPARCL1 SPINK2 SPP1 SPTSSA STXBP3 TAOK2 TBCC TBX2 TCF21 TEKT4P2 TENM1 TGM2 THG1L TMEM117 TRAC TRAV38-2DV8 TRAV39
TRAV41 TRIM4 TRIM69 TXNRD2 TYK2 USP40 VARS2 VMP1 WHAMM WNT5A XPC ZBTB11 ZBTB38 ZBTB6 ZFAND5 ZIM2 ZNF343 ZNF37A ZNF41 ZNF471 ZNF492 ZNF667 ZP3 ZSCAN5A

Down-regulated or lower (250):
CXADR, MYH10, MEX3A, KDM1A, C17orf75, SCG5, TRIQK, ZNF614, PLEKHO1, SUMO3, RBBP4, OSBPL7, BEX5, PLCG1, ACVR2B, IKZF4, CACHD1, DHTKD1, JUP, EPDR1, DDR1, ENAH, PLAG1, ZNF423, MAGED4,
UCP2, VANGL2, ALDH4A1, SLC25A13, PDE4DIP, PCSK5, ZNF354C, DMAP1, ADH5, CENPU, ZNF426, MT-ND3, C1orf226, RBM8A, NDRG2, TRIM17, CXXC5, LLGL2, NKTR, TLE1, DSP, MAGEL2, PCYT1B, TUBB, DES,
CCNB1IP1, ATP1A1, ENPP4, PARP8, CYYR1, IGF1R, ODF2L, ZNF853, ACP2, THEM4, MYCN, ZNF532, CHCHD7, AASS, LDB2, NUDT15, PPP4R1, SEPTIN10, GTF2IP1, GULP1, IGF2BP1, SELENOP, MAGED4B, PELI1, LRRC3B,
TRIM71, ATP1B2, MAST4, PTBP2, SUMO2, SECISBP2, ARHGEF26, AZIN1, MARCKSL1, GLMP, NUP133, TM6SF2, ITGA7, SPINK5, FADS1, TSPAN11, OBSCN, FGF11, FRMD4A, FAM111B, CHRM3, RBPMS, PRKD1, WDFY2, NECAB1,
INPP5F, SEL1L3, PRUNE2, IDH2, NLK, NASP, SYNE2, AKAP13, GJA1, DNM1, ZNF826P, GRM8, RALGPS2, CPZ, MYBL2, FSCN1, SKI, DPY19L3, ADGRV1, PRRC2C, ZNF785, ADAMTS3, MEGF6, AGPS, NSUN7,
ITSN1, SMARCC1, ZNF320, PATZ1, PDPR, ZNF649, DMC1, STOX2, CSDE1, BTF3L4, SEPTIN9, CCDC14, SRP9, ARHGEF11, SMC1A, MTND2P28, TSPAN6, NUDT10, ZNF626, KLHL7, AP1S2, PRTFDC1, RERE, COBLL1, DLG3,
ZNF90, APOE, KCTD3, KNTC1, COL6A3, LARGE1, CUX2, CSRP2, ZNF93, HMGN1, DNMT3A, PRKD3, H3-3A, OXCT1, SLC13A3, TMEM167A, EMC10, ZNF559, LRP1, EIF4EBP2, GLDC, TEAD2, SPARC, GPHRB, TMEM25,
OSBPL9, RP11-1212A22.1, FNBP1L, LMO4, PKD1P5, SUSD1, IFFO1, GNAI2, LIN28B, ABLIM1, UNG, ALPL, FOXP1, WDR6, MSN, EXTL2, PLD2, SNX7, ALDH3A2, CLIC4, MTMR9LP, BEX4, H3P6, SRSF10, GLUL,
TSTD1, IPO9, ARID3B, MIDN, ORC1, TMEM178A, YBX2, TMEM98, NYNRIN, ZNF334, RBBP7, TENM3, RCN2, PLXND1, ANP32E, BCAT1, GIGYF1, UTRN, CECR2, YBX1, BRD7, ARPC1A, GALNT8, ZNF154, XKR8,
UCHL1, MID2, NOS1AP, RTKN2, TMEM50A, NT5DC2, GTF2IP4, BIN1, TMEM108, YWHAQ, PDE7A, CENPV, G3BP2, ACTB, CENPF, PLS3, DCBLD2, ALDH2, SLC19A2, CYP27C1, ULK1, ENO2, TSPAN14, ZNF620, NR6A1

Gene set: Mswi Smarcb1 Smarcb1-Null Settings GSE124903 8
Study: GSE124903
